Organism: Homo sapiens
Source: Enrichr library LINCS L1000 Chem Pert Consensus Sigs
Set type: genes differentially expressed after treatment with a drug or compound
Resource: https://maayanlab.cloud/sigcom-lincs/#/Download

Up-regulated or higher (246):
ABCC4, ACBD3, ACSF2, ADGRG6, ADI1, ADIRF, AFF1, AGR2, AHSA1, AKAP9, ALCAM, ANKMY2, APP, ARFGEF1, ARFIP2, ARL6IP1, ASCL1, ATG14, ATP1B1, ATP2C1, ATP5MC2, ATP6V1A, ATP9A, AURKA, AVPI1,
B4GAT1, BAG3, BAZ2B, BBX, BCAM, BCHE, BEX3, BEX4, BRD8, C1QB, CALU, CAPN6, CCDC28A, CCNB2, CCNG1, CDK19, CDK7, CFTR, CGA, CHORDC1, CLIC5, COBLL1, COL2A1, COL3A1, COL4A3,
COL4A5, COPG1, COX15, CPNE3, CRTAP, CRYAB, CRYZ, CYFIP2, DAB2, DDIT4, DLG5, DLK1, DNAJA1, DNAJB1, DNAJB4, DNAJB6, DYNLRB1, EFCAB14, EFEMP1, EIF2AK1, EIF2S3, EIF3F, EIF4B, ELF5, ENPP2,
ERBB2, ERG28, FAM8A1, FAXDC2, FOXJ3, FOXO4, FTH1, FXR1, GABARAPL1, GCC2, GFPT1, GLUD1, GLUL, GNE, GOLGB1, GOLPH3L, GPNMB, GPR143, GTF3C3, HCLS1, HMG20B, HMGN3, HSP90AB1, HSP90B1, HSPA1A,
HSPA4L, HSPA6, HSPA8, HSPB1, HSPD1, HSPE1, HSPH1, JMJD6, KCNJ2, KDELR1, KIAA0232, KLHDC10, KLHL24, LANCL1, LGALS3BP, LITAF, LRPPRC, LRRC41, LTA4H, LTBP1, LY6E, MAGED1, MAGED2, MAGEH1, MAOA,
MBNL2, MBOAT7, MCCC2, MINPP1, MLLT11, MTCH1, MYL9, MYLIP, MYO1D, MYO6, NBR1, NEBL, NEK7, NEK9, NIPSNAP1, NME4, NNT, NPC2, NUDT9, NUMA1, OBSL1, OGDHL, OSBPL9, OXTR, P4HA1,
P4HA2, PABPC4, PAPSS2, PCBD1, PCYOX1, PDCD4, PERP, PFKM, PHF21A, PHF3, PHF8, PIK3C2B, PKP4, PLA1A, PLOD1, PLXNB2, PNMA8A, PRCP, PRDX3, PRKACB, PRUNE1, PRUNE2, PSMD10, PTGER4, PTOV1,
PTPRN2, PUDP, QPRT, RABGAP1, RARRES1, RBM47, RCN1, RGS2, RND3, RPS27L, S100A4, SACM1L, SARAF, SCUBE2, SEC24A, SEL1L, SERPINH1, SH3BP5, SLC11A2, SLC12A2, SLC2A10, SLIT2, SNAP23, SNX3, SOD1,
SP140L, SPAG7, SPR, SRGN, ST13, STIP1, STOM, SVIL, SYF2, TARP, TBC1D4, TGFB3, TGM2, TGOLN2, TM9SF2, TM9SF3, TMEM97, TNNC1, TNNT1, TNS3, TOB1, TOMM70, TOP2A, TOX, TP53,
TRIM22, TSPAN13, TSPAN3, TSPYL5, TXNIP, UBE2C, UGT2B15, USP47, USP48, USP9X, USPL1, VWA8, WFDC2, YKT6, YPEL5, ZBTB38, ZC3H13, ZMAT3, ZMYND8, ZNF148, ZNF451

Down-regulated or lower (245):
ABCC3, ABHD3, ABLIM1, ADM, AK4, AKAP12, AKR1B10, ALB, ALDH1A3, AMDHD2, AMIGO2, ANKRD10, ANXA5, AREG, ARHGEF40, ARL4A, ASPH, ASRGL1, ATXN1, BHLHE40, BICD2, BOP1, CALML5, CARD10, CCN1,
CDC45, CDC6, CDCA4, CDK2, CENPU, CEP170, CFD, CFP, CILP, CLEC2B, COCH, COPS7A, COXFA4L2, CRY1, CRYBG1, CSTA, CTNNAL1, CXCL14, CYP1B1, DACT1, DDX39A, DHRS2, DLX2, DOCK4, DRAP1,
DTL, DUSP4, DUSP5, DUSP6, ECM2, EGR3, EIF5, ELK3, ELOVL6, EMP1, ENOPH1, EPS8, EREG, EZH2, F2RL1, F3, FABP5, FABP7, FAH, FAM216A, FGFBP1, FOSB, FOSL1, FOXG1, FRZB,
FTSJ1, GABRE, GAP43, GATM, GINS2, GINS4, GLRX2, GPM6B, GRIA2, GSTA4, HBEGF, HES1, HLA-DQA1, HNRNPAB, HOMER1, HOMER3, ID1, ID2, ID3, IER2, IER3, IFI44, IFI44L, IL17RB, IMPA2,
INHBA, INHBB, ISG15, ISG20, ITGA6, JAG1, JPT1, JUN, JUNB, KHDRBS3, KLF10, KLF4, KLF6, KNTC1, KRT1, KRT10, KRT16, KRT6B, LAD1, LHFPL6, LIF, LMCD1, LMO4, LRRC15, LSM7,
LYST, MAPK6, MAPK9, MARCKS, MARCKSL1, MAT2A, MCL1, MCM10, MCM3, MCM5, MCM6, MCUB, MGLL, MMD, MMP1, MMP11, MRPL24, MRPS16, MRTO4, MSX1, MTERF3, MX1, MYBL2, MYC, NETO2,
NID1, NOP56, NQO2, NRIP1, NRN1, NRP1, NXT1, ORMDL2, PAFAH1B3, PAQR4, PCNA, PEA15, PELI1, PFKFB3, PHLDA1, PHLDA2, PITPNC1, PKP1, PLAT, PLAU, PLAUR, PLGRKT, PMEPA1, PNP, POLD4,
POLE2, POP5, PPARG, PRIM1, PRKAR2B, PRSS3, PSD3, PTGER2, PTPN12, PXMP2, PYGL, RBBP8, REG1A, RELB, RFC4, RFTN1, RRP7A, RXYLT1, S100A2, S100A7, SCO2, SDC1, SERPINB2, SERPINB5, SERPINE1,
SERPINE2, SFN, SFRP4, SLC20A1, SLC2A6, SNAI2, SOX9, SPHK1, SPRR1B, SPRY4, SRM, SRSF7, TAGLN2, TCL1A, TFPI2, TGFBI, THBS1, TIAM1, TIMM8B, TIMP4, TIPARP, TIPIN, TM4SF1, TMEM158, TMSB15A,
TNC, TNFRSF12A, TNFRSF21, TRIM9, TSEN2, TSPAN5, TSPAN7, TUBA4A, TUBB2A, TUBB2B, TUBB3, TUBB4B, TXN, TYMP, UBE2E3, UPP1, VCAN, WSB2, YWHAH, ZBTB18

Gene list: Ganetespib
